Set: K562 TG101209 100NM 24H
Species: Homo sapiens
Database: Enrichr library Sciplex Drug Perturbation Signatures 2025
Set type: genes differentially expressed after treatment with a drug or compound
Resource: https://jaspar.elixir.no/

Up-regulated or higher (499):
PTPRA, ACTG1, PDE7A, TMEM168, INTS7, CA8, ADGRV1, WDR45, ST3GAL3, MGAT5, HECTD4, ELMOD2, RAB8B, EPC1, H4C3, MACROH2A1, WASF2, TMEM14C, GATAD1, ZNF445, MANBA, MFSD12, GAPDH, CALU, MYBL2,
TPGS2, ACSS2, NCAPG2, ARID1A, SCAF11, KATNIP, SOS1, JAK1, MYCBP2, RNF13, MMP12, HMBS, RINT1, TGFBR3, MAP2K5, TAOK3, ELAPOR2, RPS19, XPOT, CLSPN, FAU, ZNF407, FAM13A, ILF2, TAF12,
CDC42BPA, ANK1, ANXA2, FRYL, ABCC4, PNPT1, ATP2B4, KHDRBS1, HSPD1, CEP192, KDM4B, MTDH, NUP153, PTBP1, WDPCP, CYP20A1, STON2, DCAF7, HUWE1, ZNF562, SHTN1, ARID3A, ITPA, YIF1B, TYK2,
XRN1, TUBA1B, MAPK1, CHD9, DIS3, FANCC, GATAD2B, MAPK8IP3, PUM1, MFHAS1, CHAF1A, SPPL2A, TIMP1, ADNP, SUPT3H, PARP4, CREBBP, TXNDC12, KIF2A, SLC2A13, CLCN3, RPL15, TP63, PFKP, CXXC5,
VRK2, MSH6, PROS1, DMXL1, JUND, HDLBP, TMEM245, BCAP31, TRRAP, STK35, ESYT1, ZFR, ZNF846, SETD2, ASAH1, UBL4A, CD47, AFF4, SF3B3, SMG9, DHX29, SMC4, PRKAR2A, SUGP2, FLT1,
OSBPL8, SCAF1, ITGAV, LDHA, HERC2, NR6A1, MACO1, RBM33, SURF4, PRAME, CR1L, RICTOR, SLC35D4, SUPT5H, PKM, NCOA6, HIC2, COX6B1, STK24, EIF3L, RPLP1, RPS2, ASCC3, ANKIB1, NAPEPLD,
MTMR12, TRIM37, SMURF2, OTUD5, ADGRB3, DTL, RABGAP1L, DNAJC11, MTHFD1, ZDHHC17, BICD1, HADHA, CASP6, NIPBL, LBR, SLC38A10, CENPK, USP34, PIK3CB, ALKBH5, ATP11C, ARFGEF1, NSD3, SLC6A8, NEK7,
TGFBR1, HIBADH, MGA, INSIG1, AGAP1, CHCHD2, HMGXB4, TRIM38, HNRNPD, SLX4IP, POLE2, ITPR1, RPS5, ZNF33A, COLGALT1, TENM1, RPL18, CHD4, GPR158, MCAM, AHCTF1, NDUFV3, E2F3, MSH3, FAM222B,
TERF2, XBP1, RHOBTB3, CHCHD3, RPL23A, DNAJC6, NFATC3, TAC4, N4BP2L2, SCD, NF1, STXBP5, RAPGEF1, ST3GAL1, FER, PHF21A, ZGRF1, NSMAF, TMEM217, MTHFD1L, ABCC1, USP4, EXOC4, STK40, CDKL1,
SIK3, H2AC6, TLN1, PPIB, DNAJC5, SMYD3, CDK13, SMYD4, KLF3, COPA, PSMC2, SLC2A3, P2RX1, BPTF, TMEM59, ANP32A, MFGE8, CNTRL, AGPAT3, RBBP6, HLTF, CLASP2, RPS3, DCAKD, KDELR1,
RPRD1A, SLC25A37, NFX1, SORCS1, PRKDC, RMDN3, BRWD3, OGA, AP5M1, BRIP1, RPL13A, AP3D1, TMEM131, FGFR1OP2, NSD1, SETX, BAZ1A, PI4KA, NUDT3, ST3GAL2, POTEF, SORBS1, SYNGAP1, TUT4, JAK2,
TRAPPC8, GALM, PPM1E, MIER1, SUSD1, LMNA, CNTNAP2, MAN2A1, COA1, HBA1, CCT5, FNDC3B, SH3BGRL3, ARL15, KLHL5, RABL6, ANTXR2, SCARB1, CPPED1, PPP3CB, NOL4L, PRIM2, MKNK2, BRD4, CENPP,
EXOC1, RAI14, NUMBL, MED15, CALM1, VAC14, PRP4K, ITGA5, GPC5, GALK2, TMOD1, THADA, YEATS2, CD70, SGMS1, EGLN3, GFPT1, GSTK1, TANGO2, MARCHF3, TANK, GPBP1, RAB28, RPS27A, ARID2,
ATG7, KIAA0319L, MTMR3, DOCK11, FYB1, ACTR2, SERPINB9, EFCAB14, KMT2E, LIMS1, PRKAR2B, EIF3I, REV1, VIM, PIAS1, ARID3B, DDX55, SPTBN1, AP2S1, CBFA2T3, CNOT2, VPS41, LRBA, MYO9A, CHD1,
PFN1, KDM6A, SAFB2, BCAT1, RSRC2, WDR33, XXYLT1, LONRF2, ATF7IP, CCNY, PLD3, STIL, TTC7B, RPS6, THAP12, KDELR2, INTS4, NT5DC2, FOXO3, CRPPA, DNAJB14, MRPS31, ATG10, UBR3, PLEC,
SERBP1, ANKRD13C, HEATR5B, IL6ST, CCND3, LEPROT, G3BP2, PCSK6, CFH, TNFAIP8, XRRA1, KIAA0586, LUC7L, HIP1, SUCO, CALR, MKRN1, CENPI, RCC1, TPMT, COX10, INPP5B, KIF22, CDK1, KPNA6,
RBL1, KDM2A, FBXL17, EVI5, PTBP3, MON2, SAPCD2, PPP1R9B, FUS, MCM3AP, TM7SF3, FBXO11, ELF2, SRSF4, PDZD8, SLC5A3, UBE2I, KCTD20, PAPOLA, SKP1, YME1L1, CHPT1, TMEM267, BCOR, YARS1,
ASCC1, EPS15, USP25, CD63, ZKSCAN1, EIF4G2, ST8SIA6, DGCR8, ATP6V1A, GOLGA2, NFIA, RAD23B, PTPN7, ACIN1, SPG7, STEAP1B, PMM2, TFR2, DYNC2I1, LDLR, BRD10, VPS72, ECHDC1, C1QBP, KAT6A,
LOC112694756, TXNDC11, DLK1, USP20, PPIP5K2, COPB1, CANX, DNAJC1, STK4, DKC1, XPNPEP3, JUP, ADAM17, STIM1, SIL1, KIF13B, GNGT1, CCAR1, CORO2A, CDC45, SREBF2, EFR3A, DNAH14, USO1, CEP350,
LRP12, MARK2, RSRP1, CEPT1, ARHGAP18, VPS8, ENO1, LMAN1, ACYP2, CAMK2G, CPEB3, R3HDM2, NR2C2, PRR14L, TMBIM6, HYOU1, PTOV1, SHQ1, MARK3, RPL9, BABAM2, MDM4, ANO10, UQCRH

Down-regulated or lower (500):
ABCA3, ABHD18, ABHD2, ABL1, ABL2, ACO2, ACOD1, ACTR3B, ACTR6, ADD2, ADGRE2, ADGRE5, AFF1, AGFG1, AGO1, AGPS, AHDC1, AIG1, AK1, AK3, AKAP8L, AMBRA1, AMMECR1, ANAPC5, ANKRD17,
ANKRD27, ANLN, ANP32B, APOC1, APRT, ARFGEF2, ARHGAP42, ARID4B, ARMC8, ASPM, ASXL2, ATAD2B, ATG14, ATG5, ATP11B, ATP2A2, ATP2B1, ATP5F1B, ATP6V0A1, ATXN2, BBX, BCAT2, BCR, BDP1, BIRC6,
BRF1, BUB1B, CABIN1, CALN1, CAMKMT, CAMSAP1, CCDC137, CCDC88A, CCT3, CD44, CDC25C, CDCA8, CDKAL1, CDYL, CELF2, CENPF, CEP85L, CFAP251, CHORDC1, CLIP1, CLIP2, CLPTM1, CMIP, CMTM4, CNKSR3,
CNOT1, CNST, COMMD10, COPS6, CORO1B, COTL1, COX5A, CPEB1, CRADD, CRKL, CRLF3, CSE1L, CSNK2A2, CTDSPL2, CTSB, CUL5, CUX1, CYRIB, DCP2, DENND4B, DFFA, DHX34, DIAPH1, DIP2A, DLG1,
DLGAP3, DNAH8, DNM2, DNMT3B, DSPP, DYNC1H1, ECPAS, EEF2, EIF2B3, EIF2S3, EIF3H, EIF5, EIPR1, ELOA, ELP4, ERCC8, ESD, ESF1, EVL, EYA3, FAF1, FAM135A, FANCI, FBXL13, FBXO28,
FBXO34, FBXO42, FBXO5, FBXO9, FBXW7, FGF13, FKBP5, FLNA, FNIP2, FOSL1, FOXJ3, FOXK2, FOXP1, FTL, GAB2, GALNT5, GART, GATA3, GATD1, GDA, GFOD2, GGA2, GGNBP2, GIGYF2, GINM1,
GNB1, GOLGA4, GON4L, GPHRA, GRB2, GSK3B, GSR, GTF2E2, GTF2F2, GTF2H1, GTF3C2, GULP1, H3-3B, HBG1, HDAC4, HDAC7, HDAC8, HELB, HELZ, HIF1A, HLCS, HM13, HMGCS1, HNRNPC, HNRNPU,
HPCAL1, HSP90AA1, HSP90B1, HYCC1, IDE, IGF2BP2, IGF2BP3, IKZF4, IL23R, IMMP2L, JMJD1C, KANSL1, KDM2B, KEL, KIAA0232, KIAA1958, KIF20B, KLHL18, KMT2A, KMT2C, KMT2D, KPNA3, KPNB1, KRI1, KRT8,
LCORL, LIN9, LMAN2L, LPIN1, LRP10, LRPPRC, LSM14A, LYRM4, MACC1, MAML2, MAP4, MAP7D1, MAZ, MBNL1, MBOAT2, MBTD1, MCPH1, MDN1, MED4, MEIS2, METTL16, METTL2A, MFN2, MIA3, MLEC,
MOB1B, MOB3B, MPC1, MPZL1, MRE11, MRPL37, MRPS18B, MSI2, MTCL1, MTFR1, MTIF2, MTPN, MYLIP, MYO16, MYO1D, MYO3B, NAA25, NAA50, NAMPT, NAP1L1, NASP, NCAM2, NCKAP1, NCLN, NDC1,
NDUFB9, NFATC2IP, NFE2L2, NMU, NOP58, NPLOC4, NR2C1, NRCAM, NRDC, NRIP1, NSRP1, NUBPL, NUDT5, NUFIP2, NUMB, NUP107, NUP160, NUP214, NUP58, NUP98, NVL, OPA3, ORC3, OSBPL9, P4HA1,
PA2G4, PARD3B, PARK7, PARPBP, PCSK7, PDCD10, PDSS1, PDXK, PELI1, PHF20, PHKB, PHTF2, PIBF1, PICALM, PIGU, PIP5K1B, PITPNB, PLCD1, PLCL1, PLEKHH2, POFUT1, POLG2, POLR1A, POLR1B, POM121,
PPP1R12A, PPP2R2A, PPP6R2, PRC1, PRKCA, PRKCB, PRMT3, PRMT5, PRMT9, PROC, PRPF40A, PRR16, PRRC2C, PSEN1, PSMA4, PSMA5, PSMD5, PSME4, PTBP2, PTGER3, PTGES3, PTK2, PTPN4, PTPRC, PTPRJ,
PUM2, PUS7, QKI, RAB1A, RAB6A, RAD18, RAD51, RAD54L2, RALGAPA1, RAP1B, RBM15, RBM20, RBM3, RBM6, RCOR1, RDX, RELN, REPS1, RETREG3, REV3L, RFX3, RHD, RIC1, RNF213, RNMT,
RPL14, RPL22, RPL27A, RPL34, RPL38, RPLP0, RPRD2, RPS12, RPS15, RPS16, RPSA, RPTOR, RRP15, RSF1, RSL1D1, RTN4, RUFY2, RYBP, SAMD4B, SAMSN1, SCAF4, SCAI, SCO1, SEC24B, SEH1L,
SETD5, SKA2, SLAIN2, SLC1A5, SLC20A2, SLC25A13, SLC25A21, SLC37A3, SLC38A1, SLC6A6, SLCO2B1, SMARCA4, SMC1A, SMCHD1, SND1, SNRPB, SNRPD2, SNX3, SNX8, SNX9, SPAG9, SPATA17, SPRED1, SPRED2, SPTLC2,
SRFBP1, SRGAP2, SRMS, SRPK1, SRPK2, SRRM1, SRRM2, SRSF10, SSBP3, SSR1, ST6GAL1, STARD7, STK38, STRBP, STRN3, SUGCT, SUPT6H, TAF1, TANC2, TASOR2, TBC1D4, TCERG1, TET1, TFB1M, TFCP2,
TFF1, TFRC, THOC1, TIAM2, TMCC1, TMED10, TMEM184B, TMEM248, TNKS, TNPO2, TNPO3, TOM1L1, TOP2A, TP53BP1, TPP2, TPT1, TRAM2, TRAP1, TRAPPC10, TRIM24, TRIM27, TRMU, TRPS1, TSC22D2, TSLIG1,
TUBB4B, TUBB6, TXNRD1, TYW1, TYW1B, UBE2D2, UBE2J2, UBE2K, UBE2L3, UBE2R2, UBE3A, UBE4A, UQCRC1, URB1, USP15, USP32, USP33, USP36, USP42, USP45, USP53, VAPB, VCF1, VCL, VDAC2,
VMP1, VPS13D, VPS53, VWA8, WNK1, XPO5, XPR1, XRCC5, YES1, YWHAG, ZBTB35, ZCCHC8, ZEB2, ZER1, ZFPM2, ZMYND8, ZNF276, ZNF292, ZNF367, ZNF398, ZNF609, ZNF627, ZNF791, ZRANB2, ZZZ3
